# pyridoxine

Organism: Homo sapiens
Source: DSigDB
Evidence: expression signature from Connectivity Map microarrays

Down in PC3 cells (2):
- APP (amyloid beta precursor protein)
- TAF15 (TATA-box binding protein associated factor 15)
